# BRD-K80094086_-666_HA1E_6.0_h_10.0_um

Organism: Homo sapiens
Source: Harmonizome dataset LINCS L1000 CMAP Signatures of Differentially Expressed Genes for Small Molecules
Set type: small molecule perturbation
Association: gene-small molecule associations by differential expression of gene following small molecule perturbation
Measurement: gene expression by L1000 assay

Increased expression (41):
- 1060P11.3
- ADH1C (alcohol dehydrogenase 1C (class I), gamma polypeptide)
- AOX1 (aldehyde oxidase 1)
- AQP9 (aquaporin 9)
- ASCL1 (achaete-scute family bHLH transcription factor 1)
- C6orf62 (chromosome 6 open reading frame 62)
- CCND2 (cyclin D2)
- CD24 (CD24 molecule)
- CLDN3 (claudin 3)
- CRABP1 (cellular retinoic acid binding protein 1)
- CRABP2 (cellular retinoic acid binding protein 2)
- CRYBG1 (crystallin beta-gamma domain containing 1)
- CYP1B1 (cytochrome P450 family 1 subfamily B member 1)
- DSE (dermatan sulfate epimerase)
- DSP (desmoplakin)
- ELOVL2 (ELOVL fatty acid elongase 2)
- FBXW7 (F-box and WD repeat domain containing 7)
- FGFR1 (fibroblast growth factor receptor 1)
- G0S2 (G0/G1 switch 2)
- HERPUD1 (homocysteine inducible ER protein with ubiquitin like domain 1)
- MMP9 (matrix metallopeptidase 9)
- MT1E (metallothionein 1E)
- MT1F (metallothionein 1F)
- MT1G (metallothionein 1G)
- MT1H (metallothionein 1H)
- MT1HL1 (metallothionein 1H like 1)
- MT1X (metallothionein 1X)
- MT2A (metallothionein 2A)
- NFIB (nuclear factor I B)
- PLAAT1 (phospholipase A and acyltransferase 1)
- RBP1 (retinol binding protein 1)
- REG1A (regenerating family member 1 alpha)
- RORA (RAR related orphan receptor A)
- SEPTIN6 (septin 6)
- SLC15A2 (solute carrier family 15 member 2)
- SLC35E3 (solute carrier family 35 member E3)
- SPAG4 (sperm associated antigen 4)
- STK10 (serine/threonine kinase 10)
- TBC1D9 (TBC1 domain family member 9)
- TFPI (tissue factor pathway inhibitor)
- ZNF586 (zinc finger protein 586)

Decreased expression (25):
- ATF3 (activating transcription factor 3)
- CCNA1 (cyclin A1)
- CCNF (cyclin F)
- CDH11 (cadherin 11)
- CLIC4 (CLIC family member 4)
- ENPP2 (ectonucleotide pyrophosphatase/phosphodiesterase 2)
- ERBB2 (erb-b2 receptor tyrosine kinase 2)
- FGFR2 (fibroblast growth factor receptor 2)
- GADD45B (growth arrest and DNA damage inducible beta)
- GPRC5A (G protein-coupled receptor class C group 5 member A)
- HOXA10 (homeobox A10)
- HOXA5 (homeobox A5)
- HOXC6 (homeobox C6)
- JMJD6 (jumonji domain containing 6, arginine demethylase and lysine hydroxylase)
- KRT13 (keratin 13)
- LIMCH1 (LIM and calponin homology domains 1)
- MAP7 (microtubule associated protein 7)
- NPAS2 (neuronal PAS domain protein 2)
- RAPGEF5 (Rap guanine nucleotide exchange factor 5)
- RBM34 (RNA binding motif protein 34)
- RGS5 (regulator of G protein signaling 5)
- S100A9 (S100 calcium binding protein A9)
- SLPI (secretory leukocyte peptidase inhibitor)
- TCF4 (transcription factor 4)
- TRIM29 (tripartite motif containing 29)
